Organism: Homo sapiens
Source: Enrichr library LINCS L1000 Chem Pert
Set type: genes differentially expressed after treatment with a drug or compound
Resource: https://clue.io/

Up-regulated or higher (43):
CHRDL1 PDLIM5 ATP1A2 FKBP11 CPS1 BCL6 SLC35A3 SLC27A2 FXYD3 CD9 ATMIN TM4SF1 SERPINA1 SERPINA3 NEDD9 GFOD1 FXYD1 LXN KRT20 BASP1 NR4A3 MCAM AGTR1 UTP14A S100P
PCDH9 ETS2 ATP8A1 NAMPT ADH1B UGDH DMAC2L LAT2 PDE4B PRR15L COCH EDNRB COQ8A RARRES1 SORBS1 SPRY2 MID1 FOLR1

Down-regulated or lower (38):
- ALCAM (activated leukocyte cell adhesion molecule)
- ANXA1 (annexin A1)
- ARHGDIA (Rho GDP dissociation inhibitor alpha)
- ARMCX2 (armadillo repeat containing X-linked 2)
- CASP10 (caspase 10)
- CCL20 (C-C motif chemokine ligand 20)
- CD44 (CD44 molecule (IN blood group))
- DLK1 (delta like non-canonical Notch ligand 1)
- ECM1 (extracellular matrix protein 1)
- EMP3 (epithelial membrane protein 3 (MAM blood group))
- EVI2A (ecotropic viral integration site 2A)
- GALNT6 (polypeptide N-acetylgalactosaminyltransferase 6)
- IGKC (immunoglobulin kappa constant)
- IGL (immunoglobulin lambda locus)
- IPO13 (importin 13)
- ITGA6 (integrin subunit alpha 6)
- JCHAIN (joining chain of multimeric IgA and IgM)
- LAPTM4B (lysosomal protein transmembrane 4 beta)
- LUM (lumican)
- LYZ (lysozyme)
- NMU (neuromedin U)
- PDGFC (platelet derived growth factor C)
- PIGB (phosphatidylinositol glycan anchor biosynthesis class B)
- PTPRO (protein tyrosine phosphatase receptor type O)
- SEMA3C (semaphorin 3C)
- SERPINE1 (serpin family E member 1)
- SHB (SH2 domain containing adaptor protein B)
- SPRR1B (small proline rich protein 1B)
- STXBP2 (syntaxin binding protein 2)
- TFAP2B (transcription factor AP-2 beta)
- TFAP2C (transcription factor AP-2 gamma)
- TIMP3 (TIMP metallopeptidase inhibitor 3)
- TMEM45A (transmembrane protein 45A)
- TPD52 (tumor protein D52)
- TUSC3 (tumor suppressor candidate 3)
- UCP2 (uncoupling protein 2)
- YWHAE (tyrosine 3-monooxygenase/tryptophan 5-monooxygenase activation protein epsilon)
- ZNF395 (zinc finger protein 395)

Set: LJP009 PC3 24H-GDC-0879-10
